Organism: Homo sapiens
Source: Harmonizome dataset Tahoe Therapeutics Tahoe 100M Perturbation Atlas
Set type: drug perturbation
Association: gene-drug perturbation associations by differential expression of gene following drug perturbation
Measurement: gene expression by RNA-seq

Increased expression (100):
- HSP90AB1 (heat shock protein 90 alpha family class B member 1)
- NLGN1 (neuroligin 1)
- SEMA3A (semaphorin 3A)
- YAP1 (Yes1 associated transcriptional regulator)
- PDE4D (phosphodiesterase 4D)
- HSP90AA1 (heat shock protein 90 alpha family class A member 1)
- VIM (vimentin)
- HMGA2 (high mobility group AT-hook 2)
- ITGB1 (integrin subunit beta 1)
- ANXA1 (annexin A1)
- ASPH (aspartate beta-hydroxylase)
- SERPINB2 (serpin family B member 2)
- ROBO2 (roundabout guidance receptor 2)
- ALDH1A1 (aldehyde dehydrogenase 1 family member A1)
- RRM2 (ribonucleotide reductase regulatory subunit M2)
- MKI67 (marker of proliferation Ki-67)
- MMP12 (matrix metallopeptidase 12)
- ERRFI1 (ERBB receptor feedback inhibitor 1)
- MACF1 (microtubule actin crosslinking factor 1)
- HSPA8 (heat shock protein family A (Hsp70) member 8)
- PITPNC1 (phosphatidylinositol transfer protein cytoplasmic 1)
- DCBLD2 (discoidin, CUB and LCCL domain containing 2)
- CUBN (cubilin)
- SCD (stearoyl-CoA desaturase)
- DST (dystonin)
- NHSL1 (NHS like 1)
- HSP90B1 (heat shock protein 90 beta family member 1)
- TXNRD1 (thioredoxin reductase 1)
- HNRNPA1 (heterogeneous nuclear ribonucleoprotein A1)
- ADGRG6 (adhesion G protein-coupled receptor G6)
- ERO1A (endoplasmic reticulum oxidoreductase 1 alpha)
- HNRNPA2B1 (heterogeneous nuclear ribonucleoprotein A2/B1)
- ERC1 (ELKS/RAB6-interacting/CAST family member 1)
- ANKRD12 (ankyrin repeat domain 12)
- JMJD1C (jumonji domain containing 1C)
- ZNF217 (zinc finger protein 217)
- DYNC1H1 (dynein cytoplasmic 1 heavy chain 1)
- TENM3 (teneurin transmembrane protein 3)
- CLTC (clathrin heavy chain)
- TPM3 (tropomyosin 3)
- CALR (calreticulin)
- PCDH7 (protocadherin 7)
- LMO7 (LIM domain 7)
- SEMA3C (semaphorin 3C)
- PDGFC (platelet derived growth factor C)
- PCDH9 (protocadherin 9)
- IMMP2L (inner mitochondrial membrane peptidase subunit 2)
- XPO1 (exportin 1)
- ARID1B (AT-rich interaction domain 1B)
- WWOX (WW domain containing oxidoreductase)
- GAPDH (glyceraldehyde-3-phosphate dehydrogenase)
- OLR1 (oxidized low density lipoprotein receptor 1)
- NCAPD2 (non-SMC condensin I complex subunit D2)
- CANX (calnexin)
- LRRTM4 (leucine rich repeat transmembrane neuronal 4)
- WNK1 (WNK lysine deficient protein kinase 1)
- CRIM1 (cysteine rich transmembrane BMP regulator 1)
- SPATS2 (spermatogenesis associated serine rich 2)
- MED13L (mediator complex subunit 13L)
- CSNK1A1 (casein kinase 1 alpha 1)
- TBC1D5 (TBC1 domain family member 5)
- FUS (FUS DNA/RNA binding protein)
- ITGA2 (integrin subunit alpha 2)
- HSPA9 (heat shock protein family A (Hsp70) member 9)
- RERE (arginine-glutamic acid dipeptide repeats)
- AHNAK (AHNAK nucleoprotein)
- H1-0 (H1.0 linker histone)
- TOP2A (DNA topoisomerase II alpha)
- BCHE (butyrylcholinesterase)
- LOC112694756 (uncharaterized LOC112694756)
- USP9X (ubiquitin specific peptidase 9 X-linked)
- DIP2B (DIP2 acetate--CoA ligase B (putative))
- AGAP1 (ArfGAP with GTPase domain, ankyrin repeat and PH domain 1)
- IPO7 (importin 7)
- PDE4B (phosphodiesterase 4B)
- R3HDM2 (R3H domain containing 2)
- HUWE1 (HECT, UBA and WWE domain containing E3 ubiquitin protein ligase 1)
- ENO1 (enolase 1)
- ACTG1 (actin gamma 1)
- LRMDA (leucine rich melanocyte differentiation associated)
- LPP (LIM domain containing preferred translocation partner in lipoma)
- ATP11A (ATPase phospholipid transporting 11A)
- TAS2R14 (taste 2 receptor member 14)
- IGF2BP3 (insulin like growth factor 2 mRNA binding protein 3)
- ACTR2 (actin related protein 2)
- TMEM123 (transmembrane protein 123)
- NR5A2 (nuclear receptor subfamily 5 group A member 2)
- NDUFV2 (NADH:ubiquinone oxidoreductase core subunit V2)
- PARD3 (par-3 family cell polarity regulator)
- SPTBN1 (spectrin beta, non-erythrocytic 1)
- STAG2 (STAG2 cohesin complex component)
- HSPD1 (heat shock protein family D (Hsp60) member 1)
- CUX1 (cut like homeobox 1)
- EIF4G1 (eukaryotic translation initiation factor 4 gamma 1)
- EEF1A1 (eukaryotic translation elongation factor 1 alpha 1)
- TBL1XR1 (TBL1X/Y related 1)
- TAF15 (TATA-box binding protein associated factor 15)
- TM4SF1 (transmembrane 4 L six family member 1)
- HNRNPU (heterogeneous nuclear ribonucleoprotein U)
- CENPF (centromere protein F)

Decreased expression (100):
AREG, RPL35A, RPS27A, RPS23, CCNL1, RPL11, RPL37A, RPLP2, RPS6, ATP5F1B, RPL19, RPS3, RPS13, RPL23, RPS12, RPL26, TSC22D2, RPL12, RPS29, TMSB10, MEMO1, LUC7L3, RPL34, SLC2A3, RPS8,
CHD1, PHLDA1, WDR43, RPL28, RPS2, RPL37, CLDN1, RPL9, RPLP1, RPS5, RPS21, DDIT3, RPL32, RPS14, DHX36, HLA-A, RPL13A, SLC7A11, TAF1D, EIF5B, RTN4, GOLGA4, RPL8, TEAD1, THOC2,
RPL5, RPL31, GARS1, DPYD, SLC25A3, RPL17-C18orf32, YBX1, PHF14, ANKUB1, MYL12A, NOP58, LARS1, RAB3GAP1, RPS19, RBM25, EIF3A, NDUFAF2, RPS16, UBA52, CNRIP1, DDX56, RPS20, USP15, RPS10, RPL38,
NACA, AKAP9, LRP6, MON2, DHX29, SEC22A, AP3S1, RPS11, RPL36, PDCD5, RPS27, TOMM20, RPL27, MYL12B, SREK1, STARD4, RPS15, NABP1, CALD1, STRN3, RPS24, ETNK1, NME2, RASA2, PDCD11

Gene list: TAK-733_A-427
TAK-733 perturbation in A-427 cell line (Tahoe Therapeutics)
